Gene list: CRCGN013_HEPG2_24H:K05
Species: Homo sapiens
Database: Harmonizome dataset Carcinogenome Chemical Perturbation Carcinogenicity Signatures
Description: o-phenylenediamine.2hcl 2.55 um perturbation at 24 h in HEPG2 (Carcinogenome)
Set type: small molecule perturbation
Association: gene-small molecule perturbation associations by differential expression of gene following small molecule perturbation
Measurement: gene expression by L1000 assay

Increased expression (331):
CDPF1, INPP1, BLCAP, LRP10, DDB2, ABHD4, MICALL1, ABCB6, TUBB6, CNPY3, KIFBP, MYLK, NR1H2, CCDC92, MINDY1, GPC1, DUSP14, POLD4, CPSF4, ADGRG1, IL4R, P4HA2, RPS6KA1, SKIC2, STX1A,
FOXJ3, ASCC3, KHDC4, IGFBP3, PRKCQ, KEAP1, RFNG, TXNRD1, PNKP, LSR, CLPX, TOR1A, TIMP2, GNAI1, MVP, PMAIP1, SHC1, NISCH, KLHL21, PHLDA3, XPC, TERF2IP, PLK3, MCOLN1, PRAF2,
CDC45, GADD45A, CEBPZ, CASC3, AEN, DHRS7, CCND3, MAPK13, ULK1, MAP7D1, PSMB8, NUDT9, SQOR, FOSL1, DYRK3, ANKRD10, SETD1A, ATG9A, NOL3, TIGAR, PRKCD, P4HTM, LCN2, CYTH2, ZNF219,
CIAO3, NOTCH1, IER3, TBC1D31, COL7A1, STIMATE, E2F2, SMAD3, TOMM34, MICAL1, SCPEP1, FDXR, AGAP4, BAD, RELB, RABGGTA, KLHL36, ADGRE5, DDR1, HGS, WDR73, CABYR, INTS3, PPARG, PIGG,
RALB, HSPA1A, HSPBAP1, DFFA, CLK3, SQSTM1, CIC, GSDME, RAP1GAP, RIN1, KDM5A, LOC122526780, MBOAT7, UNC13D, NUP58, CLBA1, ALAS1, CGRRF1, IL17RA, ATG2A, GSAP, ERCC3, BECN1, TNIP1, SGSH,
OSGIN1, RALGDS, GAA, MICALL2, SCAND1, LIF, PPIE, ZNF79, FOXO4, TGFB1I1, FUZ, TP53I3, E4F1, UBE2Q1, ALDH1A3, TRIT1, ADGRD2, RNF25, RFX5, OFD1, LAMB3, FASN, BBC3, CSRNP2, DUSP3,
CHD8, COL4A6, FBRS, GBA1, DNAJB2, GATA2, APOBEC3C, POMT1, DUSP6, TLE6, TCF15, ANKRA2, PTPN6, SUN2, TRIM8, ARID5A, GTPBP2, TINF2, FHIP2B, ATG4A, ESYT1, SIN3B, PORCN, SCMH1, IGF1R,
NSMAF, PI4KB, NPDC1, CCNL2, PICK1, FAM110D, PRKD2, LRRC41, KLK2, HBEGF, ANO1, ULBP2, MOSPD1, ZNF212, ACOT9, CDK5RAP1, IFT57, YY1AP1, TESK1, NPY, TRADD, PROCR, PKM, RNF40, GTF3C1,
GRN, MON1B, DOLK, ZMAT3, LOC124904942, ARAP1, VPS9D1, TACC2, MTHFD2, GIPC1, THBS3, MOK, KDM3A, HDAC7, YJU2B, ADAT1, TRIP12, CSNK1E, SH3BP1, STOM, ZBTB48, LAMC2, ATP6AP1, ELAVL3, LRPAP1,
BAZ1A, PHF1, ABCC10, DLL3, HSD17B14, MDM2, ANXA8L1, THSD1, ADRB2, AMPD2, VAT1, ARAP3, CAMTA2, COL17A1, PCNP, TNFRSF12A, RRP12, TNFRSF10B, IRF3, BARX1, CTSL, ARHGEF2, DNM2, PLOD3, ABCB9,
HOXD11, PLEKHM2, ABL1, KRT7, ALG12, GPN2, GALE, ABCC1, KIFC3, SLC12A9, SERPINB7, MAP3K14, RCOR3, MBTPS1, ORMDL2, PHKA1, COG7, GJB5, TSC22D4, C1QL1, RTL10, DGKA, ZNF282, MYOF, VPS39,
CDIP1, MAN2C1, NOP2, PXDC1, NAB2, DNM1L, IGHMBP2, CUL7, VILL, ZNF646, FOXK2, HSPB8, POMT2, CPNE7, TRAPPC14, NPIPB5, TRPC4AP, MACF1, RNPEP, ABCC3, AQP3, PLCH2, CORO7-PAM16, GOLGA8A, CROT,
ERCC5, SEMA3F, ERCC1, LTBR, FSTL3, SPG7, SRC, KCNK3, DHX16, SMPD4, TRIM11, LTK, SLC35F6, NT5DC3, SYNGR3, SPEG, MAPK8IP3, PYGB, NFKBIL1, KCNG1, PGAP6, SLC25A16, ATG16L1, GPR87, CPTP,
MKLN1, NOSIP, ITPKC, MGRN1, TMBIM1, IDH3G

Decreased expression (369):
C5, FGFR4, LSM6, PSRC1, PGM1, LDHD, PSMG1, RPIA, AURKB, ISOC1, CCNA2, PROS1, HMGCS1, G3BP1, PYCR1, STMN1, PCCB, ALDOC, RSU1, HMGCR, TCTN1, PECR, PLK1, HERPUD1, USP6NL,
PLEKHJ1, ZW10, NIPSNAP1, SOAT2, HACD3, ENOPH1, PKIG, MNAT1, HMGA2, HEATR1, LBR, MYBL2, SLC5A6, BLMH, POLE2, TIMM9, PLS1, CDK4, EPB41L2, CDC20, C2CD5, UBE2C, HADH, HSD17B11, ELP4,
ANO10, A1CF, PXMP2, ILK, APOC3, ITIH2, UGDH, DENND2D, APOM, MYC, PCBD1, CASP3, FDFT1, AMBP, PDIA5, BIRC5, NRIP1, SEC61G, SERPINC1, HPR, APOH, BZW2, SLC25A13, TMEM97, LSM5,
CPB2, KDELR2, MAP3K4, SERPIND1, GCSH, DNAJC15, GDPD5, SLC2A2, TM9SF3, HS2ST1, SLC2A10, PTGES3, MIS18A, RPS4Y1, NFIL3, STUB1, NUCB2, ALDH8A1, NT5DC2, CADPS2, SULT2A1, COL3A1, PLG, MAP7, MRPL12,
ADH6, HDAC2, MTTP, PAICS, ASGR1, MRPS17, AHSG, ANXA7, FABP5, DPM1, PAH, GLYAT, PARP1, RFC2, MBL2, HSPD1, ENY2, AKR7A2, HAT1, EBAG9, MRPS30, MSMO1, APOA1, F9, GAS2,
FABP1, ANAPC10, DCN, HPD, HSPE1, SLC30A10, APOA2, ICAM3, TLE1, ORM2, LIPC, POLR2I, ELAVL1, FAM117A, COX16, AKR1D1, GMDS, AGMAT, SERPINA10, FBF1, CTNND2, SRSF3, GNAS, MCTS1, MSRA,
LSM3, CAMKMT, CCNB1, CETN3, CDC6, COPZ1, MPC1, CFHR2, ADI1, TUBB4A, HPX, ZIC1, RPL36AL, PGAM4, SLC6A1, PDGFD, PHKB, MYL9, SERPINA7, SPDEF, ADH1A, COL1A2, CTSK, C8A, MELK,
SLC17A2, ALDH1B1, ZNF835, DNAAF2, EXTL2, LOC112694756, PIGR, GATM, DNAJC24, E2F5, NUP37, FGA, RABGAP1L, SDAD1, ERO1A, UXT, MRPL39, UBE2N, ANAPC15, VTN, AMDHD2, LYRM1, NUS1, RABL3, ABCE1,
TRPM3, SERP1, RIT2, INCENP, TRIL, LMNB1, UBP1, PPID, POLR1G, NTAQ1, SSR3, ERH, EFHD1, AP1AR, SAA4, USP1, EPB41L4B, RPS5, CCDC85B, BNIP3, MOCS2, AURKA, GAR1, TMEM176A, RGS7,
MARCKSL1, C4BPB, AGXT, ATP7B, CHMP6, DNAJC12, SNRPD3, LOC102724594, LUM, GMFB, SERPINI1, FLT3, QDPR, SERPINF1, APIP, RABEPK, CHEK2, EIF4EBP2, SELE, FGF1, TTC3, C4BPA, UTP3, KHK, CRIPTO3,
FBXO5, MACROD1, CRADD, MYO10, XYLT1, FOXN2, PCCA, PLSCR4, PCNA, TMX1, RIOK2, GLDC, EBNA1BP2, PPFIA4, UGT2B17, ATL2, MAN1A1, HNRNPM, WASF3, GCA, PLA2G2A, CFHR5, ALDH6A1, ITIH3, SNRPF,
ABCD3, DSCC1, PTP4A2, POP5, SPC25, TMED10, TAF4B, SDC2, CDO1, CLIC4, HEY2, SIDT1, FZD7, IDI1, FAM3C, PDZD8, ASGR2, TMED2, COPB2, LRRC15, ANKRD27, SRSF9, FKTN, ALAD, SLC25A10,
SEPHS1, RGN, HIBCH, ITIH1, DNMT3B, COL6A3, HNRNPA2B1, LOC124907782, PUM3, KCNMB4, TMA16, PIP5K1B, ADTRP, USP46, APCS, VCAM1, GTF2A2, SRD5A1, NTS, PSMA3, ENPP1, GDI2, DDX3Y, TF, CBR1,
SFXN1, EXT1, GALK1, MSH6, PDHX, BSPRY, RBM3, MRPL19, TRAPPC3, FBXL7, PPM1H, GFUS, SLC35A1, PTBP3, PANK3, LIN7C, PI15, MAT1A, GET1, RUNDC3B, ARF4, CASP7, OMD, CELF2, GTF2H5,
TOP2A, SGPP1, APOE, ELAPOR1, NOAZFP, RLIG1, LEPROT, VASH2, PRPF38B, LZTFL1, RAB30, SPAG4, SERPINB9, TIMM13, RAB8A, ANG, MRPL48, MXRA8, TBC1D16
